Organism: Homo sapiens
Source: Enrichr library RummaGEO DrugPerturbations 2025
Set type: genes differentially expressed after treatment with a drug or compound
Resource: https://rummageo.com/

Up-regulated or higher (370):
ARHGEF7, GOLGA6L9, KCNJ14, MCOLN1, RNF227, VRK3, ZNF506, FBXW9, PCLO, IL3RA, ZNF559, NIPBL, KCNRG, ATPAF2, PHF12, SARM1, SAXO2, ZNF432, CCN2, CYP7B1, DMWD, VN1R1, KCNAB1, ZNF426, RCBTB2,
EPHA5, NAXD, ZNF845, NHLRC3, CHRM3, PCDHGB5, DNM2, ACTBL2, DGKH, NAV2, PARVA, SPTY2D1, IKZF3, CSRP1, ZNF26, ORC6, PPFIA2, VPS53, THBS4, ZIC1, IGSF22, PCDHGB3, CRLF3, NAPSA, H3C7,
MILR1, PCDHGB2, PEAK1, BBS1, VWC2L, NFAT5, SYT1, SECISBP2, E2F8, MLNR, CLSTN2, LUM, GALNT15, ZNF175, ZNF701, TAS2R14, ZZEF1, NLRP14, ZNF84, PROSER1, CENPT, SLC16A4, SLC16A7, PCDH10, ZNF559-ZNF177,
DROSHA, CFAP44, MSH4, ZNF507, PRKD2, SRD5A1, LDHC, FGFBP1, ANKLE2, AURKC, KCND2, SYT10, DCUN1D2, HYDIN, KRABD2, UNC80, CARD6, H2AC11, C2CD2, ZNF419, ZNF808, ZNF350, PHLPP2, ZNF268, ZFHX4,
SLITRK5, PLGLB2, ULK2, RYR2, TAGLN, AACS, PCDHA10, ZSCAN22, ZNF112, ZNF844, SNX19, SMTN, EFNB2, ACTN4, TRHR, ESAM, FBXO25, EMILIN2, ZIC5, KYNU, SSTR1, GAD1, SYMPK, OPA3, ZNF331,
SPATA31G1, ZNF550, ZNF417, GLIPR1, FDX2, NAIP, TOX4, ZC3H13, ID3, PVR, ANKFY1, ZNF561, ZKSCAN7, ASB9, SFRP2, LRRN1, ACTL7A, YJU2B, TFPT, HS3ST5, ZNF543, UPF3A, GTF2IRD2B, ARGLU1, STK31,
FAM111A, ALDH16A1, MYCBP2, BMP1, FBXL3, ZFX, CLEC3A, ZNF317, ENKD1, SSH2, TSG101, FBN1, SCAMP5, ZNF440, NOPCHAP1, ADAM12, GRIN3A, PCDHGA12, GARIN1A, GAGE10, ECT2L, ZNF836, HCAR3, PDPR, TFAP2E,
TMEM132B, ANKRD10, UBAP1L, KAT6A, HOXA5, HPS5, ZNF583, COG8, PCDHGA6, PPP1R37, MLKL, H2AB2, PPP6R1, RAB17, PRSS51, LGALS8, INPP5K, MISFA, EPB42, ZNF791, HSPBP1, DOK6, CD160, TAS2R3, ATP9B,
LMO7, RBM14-RBM4, PTCHD1, ZNF132, ZNF587, POLR2A, FAM9B, ZIM3, TAF15, PROZ, NOSTRIN, PLA1A, DECR1, ZNF10, ZNF442, TP53INP1, ZNF320, CCDC190, ZNF582, ZNF814, CLN5, FAM184B, DEF8, PPIP5K1, IGFBP3,
CHMP2A, ZNF653, ZNF880, PCDHGA5, H2BC4, POU4F1, RIPK1, SMAD9, IL17RE, ACOT4, EPG5, CD226, ZNF677, ALG11, RFTN2, PPP1R12C, RDH13, MYOF, EPHA6, AVIL, CLEC18B, DNM3, RBP4, WDFY2, PCDHA13,
GRIK3, ZNF17, ZNF324, FBXL12, RBM26, APOM, POTEM, CRNN, SOX15, CHAMP1, ATG4D, TAS2R10, PCDHGA9, SCGB2B2, COL12A1, SPECC1, NKX3-1, ACP4, HOXA6, SUGT1, PCDHGB6, ECSIT, PCDHGA4, PCDHAC1, ZNF778,
ERVMER34-1, P2RX5, IRF3, KCNC3, TMPRSS11F, CHFR, HRNR, ADAMTS16, SMAD7, CNTN2, TTLL11, ZNF773, STXBP5L, FTL, ARHGEF18, MCTP2, ZNF266, ZNF460, ID2, ZNF490, TMEM220, MRNIP, CEMIP, TRIO, RYR3,
ZNF562, GHR, ZNF121, ZNF577, TACC1, ST8SIA5, MUC20, PCDHB15, PBLD, HTATIP2, CPA4, ISL1, BMPR2, GOSR1, LYPD1, ZNF841, RIMS2, CTAGE15, ZGLP1, AMOT, ALPK3, SLC25A37, SEMA4D, TUBA8, AKAP11,
TNK1, ARHGEF1, SH2D4A, SUPT20H, ZNF211, RICTOR, ZNF717, EXOC3, MCOLN3, XKR6, CSPP1, PM20D1, SDHA, TAOK1, ZNF418, FOXO1, ZBTB35, CD101, SAA2, C3orf62, RIC3, HSPA2, DNAH1, PCDHA12, CEACAM19,
EDNRB, MPRIP, TMEM272, UEVLD, PCDHGB7, SUSD5, ZNF586, SRRM5, NOTCH2NLB, ZNF671, MPDU1, ACADVL, H2AC4, CDC16, NAA16, GPR32, SEPTIN14, B3GALT1, LRIG1, CRISPLD2

Down-regulated or lower (861):
FEZ2, GRID1, SMARCD2, RPUSD3, MCRIP2, BARX1, BTBD8, MVB12A, B4GAT1, CCND1, C17orf58, VIM, MAN1A1, MAPKAPK3, SGSH, PTMA, TRAF7, TMX3, TMT1A, RGPD1, WNK3, GPS1, C2CD4A, FLYWCH1, CLNS1A,
BMP7, SEPTIN9, TWF2, HDAC11, TMEM51, EDEM2, DPH5, SHISA2, ATG10, PLEKHG1, TRIB1, F8A2, VOPP1, SUCLG2, TEX264, LRIG1, DNMT3B, FGFBP3, B3GALNT1, TRIM65, BCL2L1, PWWP2B, PPP2R5D, KIF26A, MICAL2,
QPRT, NDUFB10, TMEM14C, OGFOD3, EIF6, WIPI1, RWDD2A, FRAT2, ARPIN-AP3S2, LRRFIP1, RPS12, SULF2, PAQR4, HOXB9, KLF13, MGST2, TCF7L1, CUTC, ZNF730, SYS1, CPSF4, DBN1, ABHD12, RASSF8, PRSS12,
COQ7, GJA3, LPIN1, CHST14, SMOX, PIK3AP1, S1PR1, TMUB1, FDPS, ASCC1, DDRGK1, ZNF354C, MSL1, BFAR, SMIM3, MBOAT1, SAMD13, CHCHD10, IFI35, COLEC12, TM9SF4, MGAT4B, DMRTA1, NKX2-8, GRK3,
UQCRC2, SEPHS2, ADRB2, DCXR, TSPAN33, SELENON, UBE2I, ERN1, F2R, SEMA4B, PANK3, C8orf34, POLR3K, GPRC5B, GDPD1, NECAB3, ARHGEF25, MAGEH1, RAB22A, RING1, EFHD2, HSPA12A, OXLD1, VARS2, TYSND1,
SAMD8, IGFBP2, PDE10A, AHCY, GPX4, CST3, ZNF608, POLRMT, TXNDC11, DIPK1B, CERKL, DEXI, RUSC1, GHDC, FOXD2, RPL27, FGF13, CANT1, UNK, APEX2, LURAP1L, FAM163A, KIAA0930, ZNF598, RARB,
SLC25A6, KCTD7, TRABD2B, NUDT2, SIX1, PDGFC, CABLES2, SLC25A39, RPRM, ALDH7A1, NPTX1, APBA2, DNAJA3, DEPTOR, RFTN1, LDB2, GID8, LRP10, LRIG3, PYCR1, ADGRB1, FYN, NTHL1, TM2D3, MEX3D,
AXIN2, EARS2, SLC30A10, RPS15A, RPP25, IL18R1, SLC29A3, IDH1, BAD, HES4, SRD5A3, HLA-DOA, SLC25A5, P3H3, MARCKS, ARL2, ZNRF1, EGLN3, NEMP2, SP8, RPL18A, NEK6, PANK1, ASCL2, RPS21,
LMO4, POLD2, TEX2, CNTNAP1, ZNF710, PYGB, CARHSP1, NFS1, NAT9, TBC1D32, MEN1, PECR, CD247, DCTPP1, SHC3, TBCB, UQCRHL, RND2, PRPSAP1, NELFE, HES6, TRIM8, NUDT10, EIF3L, STARD4,
OBSL1, MTMR4, EMILIN1, MMS19, LPAR1, DACT1, TUBG1, GSPT1, ROMO1, JCAD, PNMA2, MRPS34, ELMO2, SLC7A3, PBX2, SLC25A10, MZT2A, XPO6, DCAF7, JAG2, ECI1, TENM1, NDRG3, TTPA, DGKD,
C16orf89, LMBR1L, MRAP2, ULBP3, FN3KRP, ST3GAL5, CDS2, SLC26A6, NCOA3, ASXL1, TSPO, PCYT2, TMEM271, NFE2L1, HHAT, AP1M1, CYP51A1, DGAT2, VGLL3, CH25H, PNKD, ENTPD6, MRPS16, RHOC, TLX3,
CENPB, ENHO, PHC1, B4GALNT4, TAF11L12, ACSL4, HPS4, TMEM179, A4GALT, ACADS, STMN3, NT5DC2, GSTP1, RITA1, GSC, TRAF1, NIPSNAP2, PUDP, SOX4, PHACTR3, ATP5F1D, ITPRIPL2, CASP10, SH3D19, ACSL6,
P4HB, PCIF1, HAPLN3, VKORC1, PRPS2, RPS3, PPP4C, CHAF1B, ENTR1, CIRBP, CIB1, NTAN1, GATD3, ADAM19, UNC93B1, SLC22A31, HTR3A, VPS51, TUBB2B, PAM16, FZD1, FKBP10, IFI16, NT5C, LRRC45,
ABCD2, SLC2A4RG, ADCK2, BRSK2, FOXA2, CYP4X1, CEP85, LY6E, SLC39A11, VAV3, LYPD6B, SYN2, EEF1D, TLX1, CD164, GPR176, ANXA6, DHRS3, B4GALT2, HTRA3, PEX11A, TUBB6, RBM38, TCFL5, NDUFA10,
ZNF589, OXA1L, SOWAHA, ZNF174, ZMYM3, SH2B2, SCD, RALY, ADCY9, IDH2, JPT2, PHB1, DBI, CYP4F22, RPL12, PPP1R3D, IAH1, TBL3, AKT1, TSPAN18, TOM1L1, GM2A, FSCN1, MOV10, SOX18,
CACNA1H, LIMD2, LSM2, ANTKMT, ZMYND19, PDXDC1, SNCB, COG7, KDM1A, HMCN1, PGGHG, NEDD8, CORO7-PAM16, AXIN1, KHNYN, IL18, MANBAL, TMEM65, ARID3A, TBX2, PAPSS2, TUFM, TMEM37, FBXL19, SNAP47,
NME2, ADA, MXRA7, KCNJ8, ZSCAN32, EIF2D, P3H4, SYDE1, MZT2B, KIF13A, GLCCI1, IARS2, MRGBP, WT1, PIGV, TBC1D16, SREK1IP1, CMTM8, HDDC3, SYNGR2, MMAB, FAM81A, TANK, PDE4D, HOXC11,
RPS10, PPP1R35, FAM89A, RGS19, HHEX, RAB11FIP3, SUDS3, BCL2, FGG, TKT, RNPEP, MAPK12, CLDN4, BASP1, CCDC85B, BAHCC1, RMI2, MAGEF1, PCSK1N, COL9A3, PHF13, GPC1, DPYSL5, PRORP, PSTPIP2,
TRIM6-TRIM34, FGF9, SS18L1, ERGIC3, HOMEZ, NPRL3, PRR15, CDCA4, HPSE, TMEM161A, BIN1, PXMP4, DYNLRB1, FREM1, RNLS, DNPH1, DFFA, SDC1, TMEM186, RPRML, OTULINL, H1-10, PCTP, SEPHS1, RAB2B,
GABRD, NDUFS7, SLCO4A1, SCAND1, CBX2, LRRC20, KCNT2, CD82, MRPL30, LSM4, ZNF775, ACTR5, THUMPD1, UQCR11, FOXD1, ADORA1, POLR3E, MPST, METTL26, NUDCD2, GPSM1, DUSP22, TRAP1, AKAP1, PRKCSH,
VDAC2, GK, PLCG1, KDM1B, NIBAN1, IRX3, OTUB2, CMTM3, KCNQ2, CPNE1, DUS2, ROGDI, PPP1R26, SEMA6D, C1QL4, LAMB1, TNIP1, DSN1, PCCB, POPDC3, HOXB13, VHL, DAAM2, SPANXN3, PPP1R14C,
IMMP2L, NARS1, WDR45B, ZFP69, PTPDC1, SPARC, OGFR, DOCK1, BOLA2B, ATP5MC2, ETV4, EVA1B, CACNB4, SGPP2, TIMP1, SOX5, KCNH8, STUB1, STK11, PDLIM1, ANKS6, PARN, TRIM71, NELFB, SNCA,
SMURF2, ATP5MF-PTCD1, MIMS2, MYCL, RGS10, LSM14B, CDX2, METRN, AAAS, ZNF318, ACLY, TMCC3, MARVELD1, THPO, FLOT1, RASSF2, CTBP2, PRRC1, TSPAN12, PDE1B, FOXA1, AMZ2, SAPCD2, MAP2K6, CAPN1,
NME4, RFX5, EFTUD2, ERP29, PSMG3, TMEM171, MAD2L2, SPOCK3, NPM3, TMEM203, GPR37, TSEN54, IPO7, BAALC, YDJC, SULT1C4, TRPC4AP, VPS16, MAGED4, H1-4, UBE2Z, GTPBP3, HPS6, ELFN2, DNAH11,
HMX1, VASH2, RBSN, PREB, MEOX1, PRKCH, SELENBP1, FDXR, CBX1, KLHDC9, HEATR6, FOXK2, NQO2, GNL3, EEF2KMT, SLC25A1, ALDH1B1, ZNF337, VWA3B, B3GAT2, NDUFAB1, MTFP1, KAT8, SNX21, GALE,
MAP7D2, WNT3, SALL2, PLCD3, DDB1, MFGE8, CENPX, METTL23, BMP3, GAMT, RPLP2, PRXL2B, KCNB2, AFAP1, ZBTB24, ITPR1, FLYWCH2, PRNP, CDHR1, SLBP, ZFP64, DPH6, DHX35, PWWP3A, SH3PXD2B,
TAFAZZIN, GAA, ANTXR2, MPG, RAB40B, INSIG1, LEMD2, UBL4A, PGAP6, VAV2, STARD10, HMGA1, SSTR5, MTAP, CDIPT, PFKP, DAZAP1, RPL38, RPL36A, FADS2, CEP20, TMEM101, WDR12, RPL27A, ZNF217,
RBM11, AMER1, NONO, RPL29, NES, KLHL14, IMPDH2, PAXIP1, GPR153, XYLT2, KAT2B, GALP, LGR5, APLN, DIXDC1, PKDCC, ADAMTS20, CSNK2B, FLVCR2, LDLR, SHISA8, EIF2S2, CACNA1S, PRELID3B, BCAS4,
GMPR2, NR2C2AP, PPP1R9B, GALNT18, BCKDK, TPD52L2, BATF3, DCLK3, TRMT2B, PCDH18, LHX2, TMEM177, ABCG2, PIKFYVE, L3MBTL3, USP48, CREBZF, MARCHF9, F8A3, KLF15, RAB40C, LCP2, PEDS1, CMPK2, UNC45A,
CTDSP1, HAUS4, EPS8, SLCO5A1, PPP4R4, DHCR7, DOC2A, APEH, FRRS1, GAS1, FAM163B, KCNG1, PLCH1, SOWAHC, GNE, GPRIN3, DLX1, STAT4, SNN, PTPN13, GCAT, HAND2, GDF7, ZNF248, ACSS2,
ZNF239, ADCY1, KIZ, GABRG1, LOC102724560, ADAMTS3, SGPP1, GALK1, TFPI2, GABRB3, SPRY1, RNF187, SLC39A1, PGK1, SLC2A6, MGMT, GPR173, NPM1, ETV6, RWDD3, FAM171A2, TFB1M, RUNX2, GRHL1, LONRF3,
NDE1, TIMP2, SPRED1, RORA, ELOB, NANOS1, HMOX2, TMEM170B, SNX10, RPS7, TINF2, RPL15, METTL9, MSMO1, RPS4X, ALDH18A1, MVD, ACSL3, TMOD1, FKBP8, SQLE, VSIG10, METTL3, PRDX5, SCML1,
E2F1, HSP90AB1, IDI1, PCYOX1L, MGAT5, NUP85, IRF2BPL, GAPDH, SH2D5, SNX9, SIGIRR, PHB2, DPP3, STXBP6, ACY1, SHOX2, SLC66A3, KNOP1, PACSIN3, PRDM13, GLYAT, CDCA7, ESX1, ABCG1, PNPLA3,
INPP5F, RNF144A, PGP, MAPK3, PDXP, SPINK2, MICALL1, FURIN, FKBP4, LOC112694756, DBNDD2, MRPL55, STX2, RIMS4, ZNF511, FEZF1, LRATD2, PRDM8, EMILIN3, CARD10, EMP2, EDARADD, H1-2, SLC2A12, SLC30A4,
LRP8, TBCD, TMEM229A, CXCL10, BEND4, TNFAIP8, POLR2I, LITAF, TARBP1, ZBTB16, MNX1

Gene list: GSE128076 1 V 3 DOXYCYCLINE HUMAN
Study: GSE128076
